Gene set: LJP006 MCF7 3H-ZSTK-474-3.33
Species: Homo sapiens
Database: Enrichr library LINCS L1000 Chem Pert
Set type: genes differentially expressed after treatment with a drug or compound
Resource: https://clue.io/

Up-regulated or higher (44):
- BTG3 (BTG anti-proliferation factor 3)
- CHI3L1 (chitinase 3 like 1)
- RASGRP1 (RAS guanyl releasing protein 1)
- FOXO4 (forkhead box O4)
- MAL (mal, T cell differentiation protein (MAL blood group))
- RPL38 (ribosomal protein L38)
- LGALS1 (galectin 1)
- KLF6 (KLF transcription factor 6)
- MT1M (metallothionein 1M)
- PLTP (phospholipid transfer protein)
- UGT2B28 (UDP glucuronosyltransferase family 2 member B28)
- SERPINE1 (serpin family E member 1)
- FCGBP (Fc gamma binding protein)
- MYBPC1 (myosin binding protein C1)
- ADH1C (alcohol dehydrogenase 1C (class I), gamma polypeptide)
- TNFSF10 (TNF superfamily member 10)
- NEAT1 (nuclear paraspeckle assembly transcript 1)
- RGS1 (regulator of G protein signaling 1)
- SFRP1 (secreted frizzled related protein 1)
- CLEC2B (C-type lectin domain family 2 member B)
- NT5E (5'-nucleotidase ecto)
- FAM13A (family with sequence similarity 13 member A)
- NPTX2 (neuronal pentraxin 2)
- IL1R2 (interleukin 1 receptor type 2)
- CYBA (cytochrome b-245 alpha chain)
- MMP9 (matrix metallopeptidase 9)
- SOD2 (superoxide dismutase 2)
- RGS2 (regulator of G protein signaling 2)
- KLF9 (KLF transcription factor 9)
- IGF1R (insulin like growth factor 1 receptor)
- CD40 (CD40 molecule)
- RHOV (ras homolog family member V)
- GPRC5B (G protein-coupled receptor class C group 5 member B)
- CBLB (Cbl proto-oncogene B)
- APOC1 (apolipoprotein C1)
- APOE (apolipoprotein E)
- CCNG2 (cyclin G2)
- SCYL3 (SCY1 like pseudokinase 3)
- PLIN2 (perilipin 2)
- HMGCS2 (3-hydroxy-3-methylglutaryl-CoA synthase 2)
- DLK1 (delta like non-canonical Notch ligand 1)
- ADD3 (adducin 3)
- BSG (basigin (Ok blood group))
- CD163 (CD163 molecule)

Down-regulated or lower (28):
- ADO (2-aminoethanethiol dioxygenase)
- AGR2 (anterior gradient 2, protein disulphide isomerase family member)
- CCND1 (cyclin D1)
- CDC25A (cell division cycle 25A)
- CEACAM5 (CEA cell adhesion molecule 5)
- CEBPA (CCAAT enhancer binding protein alpha)
- CREB1 (cAMP responsive element binding protein 1)
- DACH1 (dachshund family transcription factor 1)
- DKK1 (dickkopf Wnt signaling pathway inhibitor 1)
- EFNB2 (ephrin B2)
- EGR1 (early growth response 1)
- EGR2 (early growth response 2)
- EGR3 (early growth response 3)
- EPHA3 (EPH receptor A3)
- FKBP14 (FKBP prolyl isomerase 14)
- JAG1 (jagged canonical Notch ligand 1)
- ODC1 (ornithine decarboxylase 1)
- PHLDA2 (pleckstrin homology like domain family A member 2)
- PLAC8 (placenta associated 8)
- PRKCZ (protein kinase C zeta)
- REEP1 (receptor accessory protein 1)
- RFC5 (replication factor C subunit 5)
- RRS1 (regulator of ribosome synthesis 1)
- SFRP4 (secreted frizzled related protein 4)
- SNAP25 (synaptosome associated protein 25)
- SNX11 (sorting nexin 11)
- TCFL5 (transcription factor like 5)
- UBE3C (ubiquitin protein ligase E3C)
